oxytetracycline-3170
Homo sapiens, Harmonizome dataset CMAP Signatures of Differentially Expressed Genes for Small Molecules

Set type: small molecule perturbation
Association: gene-small molecule associations by differential expression of gene following small molecule perturbation
Measurement: gene expression by microarray

Increased expression (100):
ADAM7 ADAMTS7 AGAP2 AMACR ARHGEF38 ARL3 ASB1 ATP8A2 AVPR2 BTN2A3P C1QL1 C4BPA CACNA1A CACNG1 CBLIF CDIP1 CHRNE CLEC2D COX6A2 CRHR2 CTSZ CYTH1 DICER1 DOK2 EPB42
ERC2-IT1 FAM149A FBXL8 FFAR2 FGD1 FH FZR1 GEMIN7 GPC1 GPR68 GPSM3 H3C11 HDAC7 HEYL HLA-DPA1 HLA-F HOXA10 HR HSPA6 HTR1D HUS1 IHH KIR2DS1 KRT8 LCOR
LILRB3 LRRC75B MAPK7 MAS1 MATN1 MGAT2 MXRA5 MYCNOS NOP14-AS1 NOX3 NTRK2 PDE4DIP PIGC PLK3 PLXNB2 PTPRR RAB6B RIMBP2 RIMS1 RIPOR2 RPL35A RYR2 SCAND2P SH3GL3 SLC1A4
SLC34A2 SLC9A3 SPPL2B STATH STK24 TBC1D1 TEP1 TESPA1 TP63 TPSAB1 TPSB2 TRIO TRMT1 TRPM1 TRPM2 TUBA4B UBA7 VPS13C WDR4 XDH ZEB1 ZNF155 ZNF286A ZNF589 ZNF646

Decreased expression (100):
ACAD10 AFAP1 ALOX5AP ALS2CL ANKZF1 ANXA2P3 ARHGDIB ARHGEF26 BBC3 CAMKV CAPN15 CCDC69 CCNK CHST7 CLCN5 CLSPN CRY2 CYP2R1 DFFB DNMT3A DYSF EFNA3 EIF5A2 EMID1 ENO2
ENTREP1 EPHA2 ETAA1 EXD3 F3 FANCC FBRS GMPR GPR87 H2BC4 HNRNPA3P1 HOXC5 HSD17B1 IDI2-AS1 IL17RA ITPKC KCNS1 KDM8 KIF13A LDHB LINC03124 LMO2 LRRC8E LYZ MACROH2A2
MFAP2 MMP15 MPO MTCL1 MTMR11 MYL5 NFKBIE NRSN2 OPA3 PACS1 PCDHA6 PLEKHO2 PMP22 PRSS22 RAB11FIP5 RAB3A RAB5B RAC3 RFNG RGS17 RGS19 RTL10 SEMA4A SH2D4A SLC4A2
SPSB1 SRD5A3 SRGN STAG3 STON1 STX1A TAGLN TESC TET3 TNS2 TOLLIP TOP6BL TRAPPC13 TRMT2A TRMT9B UGGT2 USP27X WBP2 WDR91 WNT10B ZBTB6 ZCWPW1 ZNF250 ZNF778 ZSCAN31
